Organism: Homo sapiens
Source: Enrichr library Diabetes Perturbations GEO 2022
Set type: genes differentially expressed in disease samples or models against controls
Resource: https://appyters.maayanlab.cloud/#/Gene_Expression_T2D_Signatures

Up-regulated or higher (123):
RTBDN DBH RIMBP3B TMEM265 PXDNL CSH2 TDRD5 BFSP1 LYPD4 NMU SERPINA12 CT45A1 CSNK2A3 CYP2A6 NPW FZD10 PLAU RASGRF1 LAMP5 KRTAP1-1 RGS1 TMEFF2 FUT5 TDO2 CCL7
MCEMP1 TRIM9 SLC10A2 CTAGE9 DEF6 URGCP-MRPS24 KLRF1 OR56B4 ZNF385B USP17L15 LHFPL3 PCDHA11 PPP1R17 SUN3 TBC1D26 REM2 GOLGA8Q COL11A1 SGCZ MYBPH LMTK1 PF4 AWAT2 POC1B-GALNT4 SACK1B
TNFSF12-TNFSF13 IZUMO4 NAT8 CIMAP1A NPIPB9 ADORA2A DDX53 LYZ CYTIP CHRM4 CCL8 EYA1 TFAP2C RHBDL1 CLCNKA KCNH7 TNFRSF6B CTAGE15 OVOL1 ZIC2 PCDHA8 ANGPTL6 FGF18 MXRA5 CYP21A2
FGF8 CDRT4 CBFA2T3 GAD2 CELF6 SLC27A2 ADAMTS8 IDI2 RIPK4 USP17L23 GALR2 MUC13 EIF3CL TMEM240 TRH SIK1 ZNF534 ASB17 GATA3 TMEM178A CYP3A7 IQCJ-SCHIP1 TMEFF1 POTEM DRC10
ZCCHC18 GFI1 TFDP3 FAM184B CEL CLDN4 KRTAP2-2 SCN7A IL1RAPL1 LY75-CD302 AMH DCAF8L2 CXCL12 GPR3 IGDCC3 IFNA1 ZG16 LMNTD2 CD244 TP53TG3B ACE2 ZNF837 CDK3

Down-regulated or lower (188):
AADAC, ABCG1, ACACB, ACAT2, ACOT1, ACSF2, ACSL1, ACSL5, ACSM5, ACTL8, ADAMTS15, ADAMTS18, ADCY5, ADH1A, ADIPOQ, ADRA1A, ANKRD53, ANO5, AQP3, AQP7, ASS1, ATP6V0A4, ATP8B4, AVPR1A, BBOX1,
BCL2L14, C4B, C4B_2, CALCRL, CCDC63, CD96, CEBPA, CHAD, CHGB, CHRNA2, CIDEA, CIDEC, CITED1, CLEC18A, CPA2, CSAD, CSF2RA, CYP2C8, CYP3A7-CYP3A51P, CYP4F12, CYTH4, DAZL, DCX, DGAT2, DIO2,
DQX1, DRD1, DTX4, ECSCR, FABP3, FABP4, FABP5, FABP9, FAM209B, FCGR2C, FCGR3A, FGFR2, FLVCR2, FOXI2, G0S2, GABRA1, GIMAP1, GLDN, GLP2R, GOLGA6B, GOLGA8T, GPBAR1, GPD1, GPR34, HAVCR2,
HCAR2, HCAR3, HLA-DOB, HMGCS1, HPR, HSFX1, HTR4, ICA1, IL1B, INHBB, IRF8, ITGB6, ITIH1, ITIH5, KCNB1, KCNIP2, KCNK13, KCNQ3, KIR2DL4, KLB, KLF15, KLHDC7A, KRT16, KRT79, LAIR1,
LGALS12, LIPE, LPL, LRG1, LRRC8B, LVRN, MAPK4, MAT1A, MERTK, MEST, METTL21C, MGAT3, MLXIPL, MRAP, MYL3, NR1H3, NSDHL, NTRK1, NUTM2E, NWD2, NYAP2, OASL, OR1E1, OR2H2, PADI4,
PALMD, PCK1, PCSK9, PDE1B, PDK4, PDZD2, PFKFB1, PKP2, PLEKHA7, PLEKHG6, PLIN1, PLIN4, PLIN5, PLPPR1, PON1, POTEH, PPP1R1A, PRAMEF6, PRG2, PRG4, PRKAR2B, PRSS2, PRSS58, RASD1, RIBC2,
RNF125, RXRG, SCGN, SCN4A, SCNN1G, SEMA3G, SGK2, SH2D1B, SLC19A3, SLC24A2, SLC25A18, SLC27A3, SLC35F3, SLC7A10, SPATA31A6, STON1, SUCNR1, TARM1, TAS2R13, TCF24, TGM5, THRSP, TM7SF2, TMEM132C, TMPRSS15,
TNFSF11, TPH1, TPO, TRHDE, TRIM6-TRIM34, VSX1, VWA2, WDR87, XKRX, ZBED2, ZNF157, ZNF177, ZNF853

Gene list: GSE115421 Rosiglitazone Scram Hs Adipocyte
Study: GSE115421
